Gene list: CAPRIN1
Species: Homo sapiens
Database: Harmonizome dataset LINCS L1000 CMAP CRISPR Knockout Consensus Signatures
Description: cell cycle associated protein 1.  (NCBI Entrez Gene Database, 4076)
Link: https://ncbi.nlm.nih.gov/gene/4076
Set type: gene perturbation
Association: gene-gene associations by differential expression of gene A following perturbation of gene B
Measurement: gene expression by L1000 assay

Increased expression (250):
KRT7, METRN, S100A8, ANXA1, LCN2, GPRC5A, FAIM, SLPI, HSPB1, COG7, S100A9, ATF3, XIC, INAVA, SLC39A8, HLA-DQA1, FOLR1, KYNU, EVI2A, ZBED2, TPM4, VAMP8, PTP4A1, PERP, BPGM,
KRT14, EIF5A, CTSD, AMIGO2, BPHL, SLC1A1, BAMBI, KRT81, BTG3, SIK1, RAB5C, SAT1, FTH1, LITAF, RIPK4, TNFAIP3, EIF2S3, ASS1, HTRA1, CHST15, PLK2, AREG, GADD45A, MAL, TFRC,
H1-2, CHAC1, ETHE1, MUC16, BIK, WWC1, DHRS2, GPX1, ARHGEF3, ALDH3B1, HMOX1, MLF1, S100A7, KRT23, REEP5, RAB9A, CRYAB, INHBA, ZNF91, RGCC, KRT13, CLDN7, KRT5, MT1X, SGCE,
KLHL24, GALNT1, PTGES, SRC, RARRES1, STXBP2, PITX1, PDZK1IP1, SCGB2A1, FCGR2B, GRB7, CXCL10, H2AC6, PRSS21, CD58, TRIM29, DNAJC6, ACP5, BAX, NVL, TPD52L1, RSL1D1, DOCK4, PIK3CA, RRAGD,
S100P, YPEL5, RANBP9, CAST, DSP, CTSS, ID3, MICB, GALNT14, MMD, MSR1, GABRP, SLC31A2, ADM, TNFSF10, CRIP1, EHF, MMP7, BEX4, KRT17, PPP1R15A, CLDN8, TRAPPC6A, CRISP3, CD59,
KRT15, LPAR6, CDKN1A, ACTN1, CAMK2N1, FXYD5, MT2A, PRSS8, C1QB, IVNS1ABP, KRT19, HSPH1, DEFB1, DNAJB9, LXN, RALA, CYBB, FSCN1, PLAU, ALOX5, KLK10, AQP3, COL11A1, RND3, POU2AF1,
EFNA1, CD14, JUP, FXYD2, PSAP, RCAN1, ELF3, LAMB3, PTK2B, RBM47, IER5, SLAMF7, FAM171A1, MVP, HS2ST1, CST1, SEMA3B, ZC3H12A, PEA15, NT5E, CITED2, SCNN1A, MT1G, CYTIP, EPAS1,
PIGP, CD52, TNFRSF12A, HMGA1, HSD11B2, LAMP3, RTCA, MAFF, NPAS2, AKAP9, ZYX, TP53I3, SLC14A1, CSGALNACT1, CXCL1, SOCS2, QPRT, BBLN, IRF6, TUBA4A, GSTZ1, TOR1A, NFIL3, SOD2, HCRT,
CD9, COCH, KLF5, VPS37B, KIAA0040, KCNN4, TNIP1, NPR1, SLC2A5, SPINT1, DSE, ID4, ALAS2, TNFRSF17, DNASE2, SULT1A1, RAB13, PLA2G4A, TFDP2, H2BC5, TMBIM1, AMOTL2, TM4SF1, IL2RG, TRIM16,
LIMK2, IGLL1, CYP4B1, ARL4C, NEU1, RIPK2, CAPN1, TSC22D1, IFNGR1, GLUL, MT1F, IFRD1, MYRF, SLC4A1, SLC7A7, TSPAN1, RAPGEF2, GPR137B, CALB1, PLIN3, NEDD9, APH1A, MBD2, CEBPG, TSPO

Decreased expression (250):
RPS4Y1, TFF3, CXCL14, KDM5D, RGS5, HOPX, EIF1AY, CST3, SCD5, ADO, MGP, RUFY3, NES, ALDOC, NOTCH2NLA, ZBTB20, IGFBP5, BCHE, GSTA4, BEX1, FGFR1, APLP2, DCLK1, NOVA1, FRY,
HSPB8, MYBPC1, TTN, OGFOD3, FXYD6, ZBTB18, SPINK1, RET, TIMM22, PDZK1, ATP8A1, P4HB, NFATC3, THBS4, CAPN6, TCF4, HYOU1, LUC7L3, DES, IL13RA2, AGT, DDX3Y, MYH11, SERPINE2, OPHN1,
LOXL1, SLIT2, KANK2, CYP2B6, OLFM1, ITGA7, PGC, SORD, LGR5, DPYSL3, ARHGEF40, ANXA5, SEMA6A, RPS6KA5, GSTA1, RBPMS, TTC39A, APOB, TNS1, SACS, CPB1, EPHB2, KIF20A, NOTCH2, FXYD1,
MAOB, FGFR3, GPC3, HMGB3, EGLN3, PURA, IMPA2, ELN, PCMTD2, PAN2, TENT5A, IL11RA, ATP1A2, SPARC, SFRP1, SERPINA3, CD320, MFAP4, PCSK5, LPCAT1, ZCCHC24, ANK2, NUSAP1, CASQ2, CAMKK2,
OGN, LYZ, MAOA, PTP4A3, MMP1, MATN2, NANOG, PLN, LRP4, ZNF589, LRIG1, SLC39A6, HAL, CD302, TNC, DNAJA3, IGF1, PRC1, CACNA2D2, NIBAN1, GSTT1, OLFM4, IRF8, FILIP1L, MCM5,
FSTL1, RBM26, LGALS1, KCNE4, HSD17B2, NPY1R, SMTN, ADD1, LRRC17, SRSF1, FOXM1, SETBP1, MTMR11, DACH1, PHACTR2, TYRP1, MTCL1, HS3ST1, AKR7A2, ACADVL, COL14A1, PRKDC, GALNT6, PTPRN2, THYN1,
NUP85, C4BPA, PTCH1, COL1A2, NAV3, TRMT5, ACSL5, MLEC, NSD2, SERPINB4, MSX1, FMO2, COL3A1, CEP43, TACC3, CALCA, MYL2, LONP2, EDRF1, ISL1, STK10, RERE, AGR2, CROCCP2, NFASC,
LGALS4, CDC42EP4, ZDHHC17, CEP15, LY6E, ARGLU1, AKT1, FANCL, FASN, PER3, MAN2A1, HNRNPA3, DEFA5, ADGRF5, APOA1, TIMELESS, PNISR, SKIC3, PLA1A, CSE1L, MARCHF3, ENTREP1, ANP32E, KRT2, AGTR1,
AKR1C3, APOA2, CBX1, CD36, ADAM19, FMOD, FBXL7, CLCA1, TFF1, ABLIM3, FHL1, RPA1, SNX7, SYNM, ITM2A, LAMP5, SPARCL1, CTSE, SLC46A3, LRP1, FIS1, CCL19, LGR4, TPM3, CA9,
ADGRL3, SGCD, REEP1, ELAC2, DMD, TSPAN7, DNMT3B, SMARCC2, DIXDC1, VPS35, VWF, AKR1B10, LMO3, GSPT2, NCAM1, MOXD1, GYG1, CADPS2, ATP2A2, GBE1, APOD, CCNF, EPHX3, ADAM22, ALDH1A2
